# Striatum RNA M14 Module (Cyan) PMID26900923

Organism: Homo sapiens
Source: Enrichr library HDSigDB Human 2021
Set type: gene signatures collected for Huntington's disease research
Resource: https://www.hdinhd.org/

Genes (806):
NCBP1, CCT7, SH3RF3, DIMT1, OPA3, MMP23B, FURIN, CRELD2, SLC38A2, CSK, PDIA6, DNTTIP2, NCS1, MEST, MEI4, NLK, DPYSL2, RBM15, RETREG3, CAMTA2, GPR3, UTP11, SCHIP1, ZC3H15, KDM5D,
TMCC1, DLGAP4, ACAP2, PHRF1, PPRC1, SLC35E2A, RPS6KC1, MTUS2, CNOT2, ABCA9, FAM220BP, NXF1, MIDN, BRD1, GRK6, SMARCE1, SUSD6, ABT1, PHF23, DCUN1D2, ERI1, RNF6, PRPF3, SMARCAD1, RBM15B,
PROSER3, MOCS3, HACD3, KCNH1, RAP1BL, DDX50, TMEM11, EPC2, SLX4, H2BC10, DENND6A, TRAK1, NR1D2, GALR2, WDR5, ZRSR2, FGFR1, HIPK1, H2BC7, UBN1, HSP90AA1, ATXN2, PPP1R3D, SPAG1, EIF3B,
OSTC, AZIN1, BTAF1, ATG16L1, SRPRA, SF3B1, DUSP8, FZD4, ZKSCAN3, STT3B, EIF1AY, NUP153, SNAP29, TBC1D10A, LGALSL, LRRC59, ETV6, URB2, RIPOR2, CCNT2, ETF1, MDM2, UHRF2, NUP62, MANF,
B4GALT3, EXOSC6, SPRY4, POLR1G, GPATCH8, ATP6V0A2, ZMYM1, MAP3K8, NAA50, QTRT2, PPP2R1B, ST13P4, TET3, MAT2A, PATL1, CDC7, DNAJC1, ZDHHC6, CALR, KIAA2013, SERINC3, NOS3, TSGA10, KTI12, RNFT1,
FBXL14, ZNF366, APEX2, PRRX1, PDIA3, CHST10, ATG12, TMEM170B, SNRNP48, MAP3K4, MED20, TREX1, SREK1, ZBTB26, GTPBP4, LAMTOR3, BHLHE40, E2F3, TXLNG, TMEM185A, RASA1, FBXO42, R3HDM2, SYT4, ZNF142,
SWT1, ZFP62, TRIM16, PLPBP, COQ10B, BICDL1, PDE4A, CCDC66, KDM2A, TMEM252, DNAJB4, STIP1, RNF4, FAM120A, H2BC21, PLEKHA8P1, SRP68, CRK, PTPN1, KIAA0408, MXD3, CPSF4L, SPINDOC, TLE4, ZNF420,
AK4, RBM12, SIRAL1, PRDM2, NOP2, HPS4, ARHGEF18, ST6GALNAC5, MUL1, AK2, PAPOLB, RIPOR1, HNRNPCL1, ACTR8, MAFF, RALBP1, CTNND1, EXOC5, H3C13, NR4A3, PRDM15, PLCL2, RNF216, ABCF1, PKN2,
LSM14A, INSYN2A, DFFA, PLEKHA8, APLN, PRKAG2, MAX, TBX6, UTP15, SNAPC3, IKZF1, CDC42SE1, SLC25A44, HEATR3, ISY1-RAB43, HSPB1, N4BP1, USP10, HSPA1A, RBM12B, COG6, LRRC8C, CDC73, MVD, DMC1,
COBL, ZC3H11B, POLB, LRRTM4, ALKBH5, H2BC5, HMGXB3, FNDC8, USPL1, MLEC, IMPG2, E2F4, ENTR1, SLC35E2B, GIT2, HNRNPCL4, SNAI3, TRMT1L, STK4, BRD4, PLA2G4C, INTS8, PTEN, FHIP1B, MFHAS1,
CTU1, VCL, YTHDC1, RGL1, MMP24, PPP4R3A, POLD3, MXI1, KLF2, PLAUR, COQ5, MRTFB, TAF6, NACC1, ZBTB40, DCAF1, SF3B3, BHLHE41, VCF1, ZFYVE1, ST13P5, DRAM1, MEN1, RTL5, CHORDC1,
RNF10, ELOVL4, RND3, TRIM27, YTHDF3, KLF10, MPP2, PCGF6, GIMAP6, MRPS6, RBM17, SHQ1, MBNL1, DCAF12, SNRK, NDUFAF4, NADK, CCDC117, CRY1, RANGAP1, ERP44, P4HA2, BAZ1B, H3C15, BIRC2,
DEDD, SLC71A1, AQR, TCOF1, SAMD4B, SLFN5, PDF, ST13, BTBD10, GMPPB, BICD2, ZDHHC7, RAB11FIP3, MOGS, PPP1R15B, PRSS53, ADAM8, TRA2B, TNPO3, BUD23, LIN37, RBM6, ABHD6, SETDB1, FBXW7,
NBN, UBN2, PIP4P2, ZKSCAN4, CAPN10, LTN1, MAPK14, BYSL, SENP8, SH2B3, SRFBP1, PPM1B, MTF1, KCNF1, MAFG, JARID2, IRF9, HSP90AB3P, RPRD1B, METAP1, MIS12, ABCE1, ARHGAP39, WIPF2, MEX3C,
PSMD11, IP6K2, POR, MTHFD1, FAM174B, GABPA, SPIRE1, CYP2S1, SLC5A3, ARHGEF5, AGGF1, ZRSR2P1, PELI1, GPHRB, DUSP3, TRIM16L, TBP, KRIT1, ARF6, SLC4A1AP, TRIAP1, MSANTD2, HS6ST1, CREM, MYH9,
EMSY, PJA1, FRMD6, LMAN2, SEC11A, SEC61A1, SYTL1, CCDC6, PRPSAP1, USP31, EGLN1, DEDD2, PCSK1, DERL2, EPHA6, CLINT1, FXR1, RSPRY1, BFAR, SF3A1, RANBP2, GRWD1, DPYSL5, MARK3, CLK1,
UBTD2, BCL6, CAMSAP1, AXIN1, MAN2A1, JAK2, CLK2, PLEKHA3, NES, HECA, VEGFA, MLX, GABRA2, TAF12, MAP4K5, PSME3, SIK2, DDX31, GDAP2, KDM7A, SPRED1, MRPL19, SRSF3, SOAT1, LARP4,
MAMLD1, IRF2BP2, AK4P3, DCUN1D3, UBA5, LEMD3, MTMR1, NARF, RPN1, ZSWIM4, MALL, KLHL8, BANP, MAPRE2, LONRF1, HES5, CSNK1G3, PURG, ADAM10, ZBTB2, WASL, FCHO2, ZBTB11, RHEB, R3HDM1,
FSCN2, MAN1A1, EIF1AX, DNAJB5, CACYBP, ZDHHC14, PTGFRN, DNAJC28, IQCJ-SCHIP1, KANSL3, CPSF7, GPR63, GJA5, ZNF280D, HSPH1, ZC3H12C, BCLAF3, KCNJ8, ARID5A, USP38, TIPARP, UTP18, MFAP3, KBTBD2, TAF3,
PRKCSH, DNAJA1, ZHX2, MCL1, HSP90AA4P, FOSL2, CASC3, SLC15A4, FIP1L1, FAM227A, HERPUD2, ZC3H11A, MORC2, PALMD, PDIA4, GTF2E2, ANAPC10, EPHA2, TUBD1, UPK1A, ISY1, HIF1AN, XBP1, PTCHD1, SKP2,
SIN3B, DPF2, SMG7, PLEKHM1, WDTC1, GALNT7, ZC3H3, POU3F4, HSPA8, EIF4E2, TOP1, TOX4, GPR75, CRIP3, BSN, SCLT1, FOXJ2, TRIB2, MTMR4, RRP7BP, UTP4, ZW10, PPP1R3C, METTL16, DLK2,
PARG, VGF, GPHRA, SGSM1, WEE1, HEATR1, MARK1, TENT4A, SLC66A2, ARIH2, E2F6, UTP25, BMS1, DERPC, GDNF, HMGCR, MKKS, KMT5A, PPIL4, SLC36A1, ELL2, NOB1, CAAP1, PRPF18, JMJD6,
PER2, ANKRD13C, NPTX2, SYK, TRA2A, KLHL25, PHOSPHO2, BCL2, IRGQ, MXD4, HTR2A, GOLPH3, KANSL2, HSPA14, IL18BP, FOSB, PHTF2, ZMAT3, EAF1, ZNF12, UBFD1, EML4, FAM222B, CSTF2T, PLPP6,
CYP51A1, CCNL2, DNAJB1, SLC25A42, DUSP11, OSMR, PRPF6, BCL6B, RPAIN, SMARCA5, EHD2, RIN3, RAB3IP, MAPK6, UBAC1, SPRED2, HNRNPC, YTHDF1, AHSA2P, CSNK2A2, UNC119B, ATG101, TRMT44, NOSTRIN, ALDH18A1,
TBC1D15, ANKRD13A, LRRC7, ICAM2, CIITA, HNRNPCL2, PPP1R13B, ITGA10, DUSP4, SCAF8, KLF4, IRS2, DGKD, MRPL35, TGM2, PARP1, PLOD3, QRICH1, MRM3, DHX8, H2BC6, CNOT4, DHX33, KBTBD4, CCDC137,
AVIL, RWDD4, KLF6, MLLT3, TYW1, NUFIP1, TMEM87A, OTUD5, TMEM168, TYW1B, ZNF426, PHLDA1, CHTF8, DNAAF10, HS2ST1, SIKE1, CTDP1, LTO1, LRATD1, MTRR, VPS54, BRPF1, FAM220A, DAPK1, RNF111,
ZFHX2, ARHGEF7, RBM3, NOCT, STK40, LRRC47, PSEN1, ENC1, TDP1, DNAJA4, MAML1, IST1, CGGBP1, SPTLC1, PFKFB3, SEC24C, SPATA2, HSPA1B, FKBP4, OCIAD2, GEMIN5, PRPF38B, NRBF2, CHKA, P2RY14,
STK38L, GCH1, RBM28, GALNT2, SYVN1, CDV3, RBM41, UMPS, WDR20, RUBCN, NOP58, LSR, IFT56, CHFR, PAPOLA, HECTD2, KLHL29, ZSCAN22, FAAP100, GPR176, AFF1, DNAJC3, ERCC6, PDE4DIP, TRIB1,
TXNRD1, TMEM64, KCTD12, AACS, ZNF668, SOX18, SIAH2, FOXK2, NCK1, SH3RF1, PIAS2, TEX10, SRP19, KLF5, GFOD1, RBM4, ETV5, G3BP1, KDM5C, ACER2, ARHGEF3, SPRED3, ZBTB33, MAPDA, ZPR1,
GNE, PCGF3, FASTKD5, HSP90AB1, SERPINH1, ARID4A, MAP3K13, SDF2L1, HNRNPF, RRP7A, UBAP1, SYNJ2BP, SAE1, CEP83, LRRTM3, DDX10, CCDC97, CRMP1, NCOA5, CSPP1, ARIH1, SMAD4, ESCO1, AHSA1, KATNA1,
HSPD1, RBM14-RBM4, UNC79, KCNV1, TSPAN5, RANBP9, PKD2L2, RBM18, FLCN, SRSF10, HNRNPH1, STAU1, TSC22D1, APOLD1, ENOX1, MGAT4A, EDRF1, H3C14, KHDC4, H2BC4, PRKD2, DNAJB11, ATG5, H2BC8, PLPPR5,
SLC35E1, RAP1B, SLC39A10, CNOT8, HIVEP2, UBA6, IQCE, PYGO2, BRAP, HSPA5, RBM14, CLPX, ABRAXAS2, CBFA2T3, NOP9, GPR4, AFAP1, FBXO46, WAC, BSDC1, CNOT9, SYBU, FNDC3B, CDH11, FBXO33,
ANKRD10, DLST, ATXN7, FLI1, TMOD3, PSME4

Study: PMID:26900923
